Gene list: CPC018 ASC 24H-piceatannol-10.0
Species: Homo sapiens
Database: Enrichr library LINCS L1000 Chem Pert
Set type: genes differentially expressed after treatment with a drug or compound
Resource: https://clue.io/

Up-regulated or higher (32):
ZNF132 NPBWR2 ZNF84 IDE EPS8 PTK2B HDAC6 ST6GALNAC2 CHD7 ZNRF4 SMC1A CMKLR1 ZP2 GAPDH ZNF839 PMP22 ZNHIT1 ZYX DENR FAM149B1 HMBS ZRSR2 POLR1HASP PPAN NRG1
FUBP1 GYS1 TSPAN3 GHRHR ZPBP ZNF93 RFC2

Down-regulated or lower (76):
- ACTL7B (actin like 7B)
- ACTL8 (actin like 8)
- ADAMTS7 (ADAM metallopeptidase with thrombospondin type 1 motif 7)
- ADAMTS8 (ADAM metallopeptidase with thrombospondin type 1 motif 8)
- AKT1 (AKT serine/threonine kinase 1)
- ALDH3A2 (aldehyde dehydrogenase 3 family member A2)
- APC2 (APC regulator of Wnt signaling pathway 2)
- APMAP (adipocyte plasma membrane associated protein)
- AVEN (apoptosis and caspase activation inhibitor)
- BCKDHB (branched chain keto acid dehydrogenase E1 subunit beta)
- BCLAF1 (BCL2 associated transcription factor 1)
- CCDC33 (coiled-coil domain containing 33)
- CCDC40 (coiled-coil domain 40 molecular ruler complex subunit)
- CDC14B (cell division cycle 14B)
- CDKN2D (cyclin dependent kinase inhibitor 2D)
- CEP72 (centrosomal protein 72)
- CHD8 (chromodomain helicase DNA binding protein 8)
- CMAS (cytidine monophosphate N-acetylneuraminic acid synthetase)
- COPA (coat protein complex I subunit alpha)
- COPE (coat protein complex I subunit epsilon)
- COPS8 (COP9 signalosome subunit 8)
- CORO1A (coronin 1A)
- DCPS (decapping enzyme, scavenger)
- EIF4EBP1 (eukaryotic translation initiation factor 4E binding protein 1)
- EPB41L2 (erythrocyte membrane protein band 4.1 like 2)
- GRM1 (glutamate metabotropic receptor 1)
- H2BC5 (H2B clustered histone 5)
- HBS1L (HBS1 like translational GTPase)
- HLA-DRA (major histocompatibility complex, class II, DR alpha)
- IDH3B (isocitrate dehydrogenase (NAD(+)) 3 non-catalytic subunit beta)
- IDH3G (isocitrate dehydrogenase (NAD(+)) 3 non-catalytic subunit gamma)
- ITCH (itchy E3 ubiquitin protein ligase)
- LHCGR (luteinizing hormone/choriogonadotropin receptor)
- LINC01565 (long independently transcribed non-coding RNA 1565)
- LSR (lipolysis stimulated lipoprotein receptor)
- NPEPL1 (aminopeptidase like 1)
- NR3C1 (nuclear receptor subfamily 3 group C member 1)
- OGT (O-linked N-acetylglucosamine (GlcNAc) transferase)
- PIGB (phosphatidylinositol glycan anchor biosynthesis class B)
- PKLR (pyruvate kinase L/R)
- PLP1 (proteolipid protein 1)
- PLSCR2 (phospholipid scramblase 2)
- PLXNA1 (plexin A1)
- PODXL (podocalyxin like)
- PRX (periaxin)
- REEP4 (receptor accessory protein 4)
- RFPL2 (ret finger protein like 2)
- RIMS2 (regulating synaptic membrane exocytosis 2)
- RPA1 (replication protein A1)
- RPL18 (ribosomal protein L18)
- RREB1 (ras responsive element binding protein 1)
- SERPINB13 (serpin family B member 13)
- SIKE1 (suppressor of IKBKE 1)
- SLC22A1 (solute carrier family 22 member 1)
- SLC29A1 (solute carrier family 29 member 1 (Augustine blood group))
- SLC30A10 (solute carrier family 30 member 10)
- SLC38A6 (solute carrier family 38 member 6)
- SLC38A7 (solute carrier family 38 member 7)
- SLC3A2 (solute carrier family 3 member 2)
- SLC5A6 (solute carrier family 5 member 6)
- SNAPC3 (small nuclear RNA activating complex polypeptide 3)
- SOD2 (superoxide dismutase 2)
- SPINK2 (serine peptidase inhibitor Kazal type 2)
- SPPL2B (signal peptide peptidase like 2B)
- SQLE (squalene epoxidase)
- SRC (SRC proto-oncogene, non-receptor tyrosine kinase)
- SSTR3 (somatostatin receptor 3)
- TIMM17B (translocase of inner mitochondrial membrane 17B)
- TMED10 (transmembrane p24 trafficking protein 10)
- TMEM230 (transmembrane protein 230)
- XBP1 (X-box binding protein 1)
- ZSCAN18 (zinc finger and SCAN domain containing 18)
- ZSCAN2 (zinc finger and SCAN domain containing 2)
- ZSCAN5A (zinc finger and SCAN domain containing 5A)
- ZSWIM1 (zinc finger SWIM-type containing 1)
- ZWILCH (zwilch kinetochore protein)
